Organism: Homo sapiens
Source: Enrichr library LINCS L1000 Chem Pert
Set type: genes differentially expressed after treatment with a drug or compound
Resource: https://clue.io/

Up-regulated or higher (41):
- ACBD3 (acyl-CoA binding domain containing 3)
- APOL1 (apolipoprotein L1)
- ATP2B4 (ATPase plasma membrane Ca2+ transporting 4)
- BEX1 (brain expressed X-linked 1)
- BIK (BCL2 interacting killer)
- BMP2 (bone morphogenetic protein 2)
- CAPN2 (calpain 2)
- CDK2AP1 (cyclin dependent kinase 2 associated protein 1)
- CLPX (caseinolytic mitochondrial matrix peptidase chaperone subunit X)
- COCH (cochlin)
- COL6A2 (collagen type VI alpha 2 chain)
- COLEC12 (collectin subfamily member 12)
- DLK1 (delta like non-canonical Notch ligand 1)
- ETS1 (ETS proto-oncogene 1, transcription factor)
- GADD45A (growth arrest and DNA damage inducible alpha)
- GHR (growth hormone receptor)
- GSN (gelsolin)
- HSPB8 (heat shock protein family B (small) member 8)
- KANK1 (KN motif and ankyrin repeat domains 1)
- KLK11 (kallikrein related peptidase 11)
- KRT16 (keratin 16)
- LCN2 (lipocalin 2)
- LEF1 (lymphoid enhancer binding factor 1)
- MEIS2 (Meis homeobox 2)
- MICALL1 (MICAL like 1)
- ODAM (odontogenic, ameloblast associated)
- PAM (peptidylglycine alpha-amidating monooxygenase)
- PI3 (peptidase inhibitor 3)
- PLBD1 (phospholipase B domain containing 1)
- PRRC2C (proline rich coiled-coil 2C)
- RAD23B (RAD23 nucleotide excision repair protein B)
- SLC5A3 (solute carrier family 5 member 3)
- SLIT2 (slit guidance ligand 2)
- SOS1 (SOS Ras/Rac guanine nucleotide exchange factor 1)
- TCL1A (TCL1 family AKT coactivator A)
- TIMP3 (TIMP metallopeptidase inhibitor 3)
- TMEM158 (transmembrane protein 158)
- TOMM34 (translocase of outer mitochondrial membrane 34)
- TRAC (T cell receptor alpha constant)
- UBE3B (ubiquitin protein ligase E3B)
- ZNF91 (zinc finger protein 91)

Down-regulated or lower (43):
NAMPT AKR1C3 CEMIP CXCL12 TXNDC9 NRN1 DLD ITM2C KCNJ16 DEPTOR PSPH CXCL13 IGFBP5 SCGB1D2 DNAJB9 TMEM176B SCGB2A1 CDKN2C B3GNT1 BPHL CDK1 IGFBP4 THBS1 RRM2 ACTA2
THBS2 PACSIN3 APOC1 HOXB7 CPS1 ECT2 OLFM1 TMEM176A MARCKS BASP1 CCNB1 CYP1B1 CCNE2 NEBL TMSB15B SCGB2A2 KRT7 SRGN

Set: LJP008 MCF7 24H-GSK-461364-1.11
